# Famciclovir

Organism: Homo sapiens
Source: Enrichr library LINCS L1000 Chem Pert Consensus Sigs
Set type: genes differentially expressed after treatment with a drug or compound
Resource: https://maayanlab.cloud/sigcom-lincs/#/Download

Up-regulated or higher (247):
ABAT, ABCA3, ABCC4, ABCC5, ACADVL, ACSL1, ACTR3B, ADCY9, ADIPOQ, AEBP1, AGL, AGR2, AHNAK2, ANKRD11, ANKS1A, AR, ARG2, ARHGAP29, ASPH, ASRGL1, ATP2A3, ATP8B1, AXL, AZGP1, BOP1,
BRD4, CA12, CABIN1, CAPRIN2, CBX5, CCDC86, CCL19, CCND2, CCNF, CCNL2, CD320, CD36, CD40, CDH1, CENPE, CHRDL1, CIDEA, CILP, CLGN, COL14A1, COL15A1, COL16A1, COL4A5, CPSF1, CTBP2,
CXCL14, CYP26B1, DDAH1, DDX11, DEGS1, DHDDS, DIP2A, DKC1, DNMT1, ECHDC3, EFHD2, EIF3B, EIF4G3, ELAC2, EPCAM, ESPL1, ESR1, EXOSC4, FADS2, FAM13A, FARP1, FASN, FBXW12, FEN1, FHOD1,
FNBP1L, FRZB, G0S2, GALNT11, GGCT, GLB1L2, GNA11, GNG11, GOLGA8A, GOLGA8H, GPER1, GPX3, GRB14, GREM1, GRINA, HAT1, HAUS2, HEY2, HHEX, HNRNPA1, HNRNPA2B1, HOXC10, HOXC6, HSPB8, IKZF1,
IMPDH1, INPP5A, IRAK1, IRX4, ISLR, ISYNA1, ITIH5, KCNE4, KRT8, LAMA5, LDOC1, LGR4, LIMCH1, LPAR2, LPCAT1, LRIG1, LRP8, LRRFIP1, LSM5, LYN, LYZ, MAF, MAMLD1, MAPK8IP3, MBOAT7,
MELK, METTL3, MGP, MGRN1, MMP9, MRPS2, MRTO4, MSRA, MTCL1, MYC, NCOA2, NCOR2, NFIB, NME3, NOP2, NOTCH1, NOTCH2, NOTCH2NLA, NPIPB3, NPY1R, NR3C1, NRIP1, NSD2, NUDT9, NUP85,
PAXIP1, PCGF3, PCP4, PDCD11, PDE10A, PDGFRA, PDGFRL, PDPK1, PDZRN3, PFAS, PFKFB3, PHKA2, PILRB, PLA2G7, PLAAT3, PLEC, PLIN1, PLOD2, PNKP, PNN, POLE, POLR1B, PPP1R14B, PPP1R1A, PRKAR2B,
PRKDC, PRR11, PRSS3, PTGIS, PTK2, PTP4A3, PTPRN2, PUF60, PUM3, PUS7, RASA4, RBBP8, RBM26, RBM6, RECQL4, RPL10, RPS4Y1, RRS1, RUFY3, SEC16A, SEMA3C, SFRP1, SLC29A1, SLC37A4, SLC4A4,
SLC75A1, SLC7A8, SMC1A, SMTN, SNRPD1, SNTB2, SORD, SPARCL1, SPINT2, SPON2, SRM, SRRT, ST3GAL5, STK10, STK39, SYNE1, TACC2, TACC3, TBC1D9, TBL1X, TENT4A, TESC, TFF1, TFF3, TGFB1,
THAP11, THBS4, TKT, TMEM158, TMEM164, TNMD, TRIO, TROAP, TRRAP, TSC2, TSPYL5, TTC39A, TUBA3D, TYROBP, UBR4, UCP2, UTP3, WDR3, XRCC2, ZCCHC2, ZNF160, ZNF721

Down-regulated or lower (246):
ADAM10, ADH5, ADPRM, AK4, AKR1B10, ALCAM, ANGPT1, ANXA1, ANXA2, AOC1, APOC2, ARHGEF3, ASCC1, ATF3, ATG5, ATP10B, ATP5F1C, AZIN1, B3GNT2, BCAT1, BEX3, BIRC3, BMP4, BTF3, BTG3,
C3, CA2, CADM1, CAMK2N1, CAPG, CARMIL1, CCDC6, CCL20, CCNB1, CCNG1, CD59, CDC42EP3, CDKN1A, CEACAM1, CEMIP, CEP57, CFB, CHCHD2, CHI3L2, CLIC3, CLINT1, CORO1C, COX4I1, COX5B, COX7C,
CRIPT, CRYBG1, CSTA, CSTB, CTSB, CX3CL1, CXADR, CXCL1, CXCL2, CXCL3, CXCL5, CXCL8, CXCR4, DCUN1D4, DDIT3, DEFB1, DIPK1A, DKK1, DNAJB9, DNAJC6, DSTN, DUSP10, E2F2, EAPP, EHF,
EIF1, ELL2, EMP1, EMX2, EPAS1, ETHE1, EXOC5, FAM107A, FAM171A1, FDX1, FEZ1, FGFBP1, FOSL2, FXYD3, GABARAPL2, GABRP, GASK1B, GATA6, GLUL, GNA13, GSTO1, GTPBP8, HERPUD1, HIPK3, HMBOX1,
HMGCS2, HSPA8, HSPB1, ID1, ID3, IFI27, IFNGR1, IL15, IL32, IL6ST, IRF1, IRF6, JUNB, KIFAP3, KLF10, KLF2, KLF4, KLF6, KLF9, KLHL24, KRT13, KRT5, KRT6A, KYNU, LAMP3,
LCN2, LGALS3, LMAN1, LMO4, LTF, MAFF, MAL, MAP3K2, MAT2B, MCL1, MDH1, MGST3, MICB, MIF, MMP12, MORF4L2, MRPS16, MSMO1, MT1E, MT1F, MT1HL1, MUC16, MYL12B, MYO1B, NCOA4,
NDUFB5, NEBL, NEDD9, NEK7, NEU1, NPR3, NR1D2, NREP, NSA2, NUDT21, NUSAP1, ODAM, OLR1, OPTN, PDP1, PDZK1IP1, PEA15, PERP, PI3, PJA2, PPA1, PRDX1, PREPL, PRKAA1, PRPF4,
PSME1, PTBP3, PTGER4, PTTG1IP, PTX3, RAB14, RAB32, RARRES1, RBM7, RDX, REEP5, RELB, RGCC, RHOB, RNF167, RPL10A, RPL14, RPL15, RPL29, RPL36, RPS5, RTP4, S100A2, S100A7, S100A8,
S100A9, S100P, SAT1, SCAMP1, SCGB1A1, SCYL2, SELE, SERF2, SERPINA3, SERPINB1, SERPINB2, SLC16A1, SLC2A10, SLC38A2, SLC39A9, SLPI, SORBS2, SPOCK2, SPRR1B, SPRR3, SRGN, SYT11, TAF9B, TAGLN2, TANK,
TDO2, TGFBR2, TGM2, TMEM59, TMOD3, TMPRSS4, TNFAIP3, TNFSF10, TNNC1, TP63, TRAM1, TRIM29, TSC22D1, TSC22D3, TSPAN31, TUBB2A, TYRP1, VSNL1, YPEL5, YWHAZ, ZFP36L2
